# Sox7 Supresses Runx1 Eht GSE81466 1

Organism: Mus musculus
Source: Enrichr library RNAseq Automatic GEO Signatures Mouse
Set type: genes differentially expressed between conditions of a GEO RNA-seq study

Up-regulated or higher (250):
Abcc1, Abl2, Acsf2, Acvrl1, Adamts1, Apc, Aqp1, Aqp11, Arap3, Arhgap27, Arhgap31, Arhgef12, Arid1a, Ark2c, Asap2, Atp10d, Atp13a3, Atp6-ps, Awat2, Bcl2l2, Bcl6b, Bdp1, Bmal2, C130074G19Rik, Cavin1,
Cbs, Ccdc85a, Ccdc88a, Cd38, Cd93, Cdc42ep1, Cdc42se1, Cdh5, Cdk17, Cdr2l, Cemip2, Cep68, Chd7, Clic6, Cobll1, Cpeb3, Crybg3, Ctif, Dennd5b, Dip2b, Dmd, Dmrta1, Dock9, Dpysl3, Dtnb,
Dusp5, Dync1li1, Ebf1, Efnb2, Eif4ebp2, Esam, Etl4, Ets1, Eva1a, F10, Faap100, Fam163a, Fam181b, Fat4, Fbn1, Fbxl18, Fbxo10, Fbxo44, Fgd6, Fgf2, Fhdc1, Fmnl3, Frmd3, Frmd4a, Fryl,
Fzd5, Galnt14, Gata4, Gcn1, Rgs16, Gdpd5, Gfpt2, Gja4, Glul, GM20425, Gm28438, Gna12, Greb1l, Grk5, Hdac7, Hdgfl3, Hivep1, Hmbox1, Hmcn1, Cpd, Hsdl1, Hspg2, Icam2, Il9r, Inpp5f,
Insm1, Itga1, Itga2, Itpkb, Itprid2, Jag2, Kat6a, Elk3, Kif26a, Kif3c, Klf3, Klf7, Klhl21, Klhl35, Lama4, Ldb2, Lifr, Llgl1, Lmtk2, Lrp11, Lrrc34, Lrrc4c, Luzp1, Map3k11, Gck,
Mapk3, Mast4, Mdga2, Mecom, Mfap3l, mt-Nd2, Mycl, Myct1, Myh6, N4bp3, Nav2, Nhsl1, Notch1, Notch4, Nrip1, Nrp2, Nt5dc3, Nudt14, Obsl1, Oga, Oxsr1, P2ry1, Pard3, Patl1, Patz1,
Pcnx1, Pdgfb, Pdyn, Pdzd2, Pecam1, Phlpp1, Pik3cb, Pik3r3, Plcb1, Plch1, Plcl1, Plekha1, Plekhg1, Plekhg5, Plekhh1, Plk2, Ccn3, Ppm1f, Prcp, Prdm1, Prickle3, Ptprk, Ptprm, Purb, Qser1,
Rad54l2, Rasd2, Rbfox2, Relt, Rftn1, Rgl1, Rgs17, Rhbdf1, Rhoj, Rhpn2, Rictor, Ripor2, Rnf122, Sacs, Sall2, Sall4, Sema6a, Serpini1, Sestd1, Sh2b2, Sh3pxd2b, Shroom2, Slc22a23, Slc5a3, Slc6a6,
Slk, Smtn, Smurf1, Snrnp25, Sox13, Sox7, Spag9, Spop, Srgap2, Ssh2, Stard9, Stk39, Tbc1d24, Tcf4, Tcf7l2, Tedc2, Thsd1, Tie1, Tjp1, Tjp2, Tmed8, Tmem131l, Tmem158, Tmem221, Tmem44,
Tmtc4, Tnk2, Tox2, Traf6, Tspan14, Tspan18, Ttc7b, Ttl, Tyro3, Ubqln2, Ubr5, Uck2, Ucn, Upp1, Usp27x, Usp31, Utp14b, Vangl1, Vegfa, Zfp462, Zfp553, Zfp608, Zfp609, Znrf1, Znrf2

Down-regulated or lower (250):
Uros, Pdk3, Hbb-bt, Def6, Tgfbr1, Il17ra, Arl4d, Lcp2, Cdh11, P2rx1, Txnip, Smim3, Gm6123, Srxn1, Plac1, Kcnk9, Magea9, Nmnat3, Syt9, Neurl3, Trh, Slc35d3, Ubash3b, Tnfaip8, Fgl2,
Pfkfb4, Ptpre, Tspoap1, Smim1, Fech, Exoc3l2, Pnpo, Ier5l, Dok2, Dapp1, Grap2, Gata1, Irs2, Me1, Slc7a11, Mc5r, Hmbs, Muc13, Cbfa2t3, Pde3b, Mcoln2, St8sia1, Wnt2, Rnf150, Alad,
Has2, Dhrs9, Tppp, Myb, Ccr2, Nrros, Mgat1, Gramd1c, Slc43a3, Vps37b, F13a1, Adgrg1, Serpinb9, Gp1ba, Lyl1, Pkd1l2, Inhca, Slfn9, Gas1, Plek, Syngr2, Zfp36l2, Fam111a, Slc16a10, Nrg1,
Ca2, Utf1, Rab27b, Mdga1, Asic4, Gpr146, Nhsl3, Abcb10, 1110032F04Rik, Mctp1, Zbtb16, Blvrb, Isoc1, Etfb, Rab38, Pabir2, Alkbh4, Art4, Lrrc32, Bmper, Camk1d, Epor, Sox2, Rtn4rl2, Nrgn,
Plscr1, Slc7a5, Sla, Map1a, Hemgn, Gna15, Gpcpd1, Gse1, Itgb3, Trim58, Clec5a, Trim10, Slc48a1, Slc25a37, Hbq1b, Slc16a7, Helb, Tdrd5, Cxcl12, Lyn, Lyve1, Stk17b, Hsd3b1, Hoxd1, Gpr174,
Tdo2, Pla2g15, Gem, Syt16, Micall2, Hba-a2, Spi1, Gtf3c5, Kcnn4, Lims1, Pdzk1ip1, Gypc, Serpina3f, Gng2, Tspan33, Rasgrp2, Hbb-bs, Pim2, Slc6a9, Adamts19, Slc4a1, Ubash3a, Alox5ap, Gm13889, Olr1,
Hexim2, Sh3bgrl2, Rasa3, Ank3, Prkca, Kcnj5, Sp140, Cmtm7, Cpne7, RP24-77E13.4, Zfpm1, Reep6, Herpud1, Rps6ka1, Klf10, Ifit1bl2, Myo7a, Dnase2a, Slc24a1, Cdc25b, Procr, Slc30a1, Ptger2, Fgf3, Ell2,
Creg1, Acp5, Gfra2, Foxf1, Itga4, Pmp22, Kcnj2, Nphs2, Lzts1, Styxl2, Ikzf1, Rab3il1, Gm11425, Mpo, Cd69, Ptafr, Sla2, Crb2, Cnrip1, Hba-a1, Lratd2, Adgre4, Scarb1, Siglecf, Lhfpl1,
Mbnl3, Nog, Itgal, Xrra1, Hspa5, Calr, Klf1, Ndrg2, Cd34, Gpr50, Prrt4, Gm7862, Arhgap45, Mns1, Chsy1, AU015836, Fbxo6, Prkcq, Nabp1, Nfe2, Krt19, Oaf, Clec7a, Cytip, Slc25a21,
Slc38a5, Hba-x, Adra2b, Csgalnact2, Coq9, Tal1, Ninj1, Itga2b, Tsc1, Hacd4, Rgs10, Atp2a3, Ackr1, Il17rc, Tuba4a, Slc24a5, Cpox, Plcl2, Hexim1, E2f2, Ptpn7, Abhd15, I830077J02Rik, Gypa, Dhrs11

Study: GSE81466
